Organism: Mus musculus
Source: Enrichr library HDSigDB Mouse 2021
Set type: gene signatures collected for Huntington's disease research
Resource: https://www.hdinhd.org/

Genes (13):
- Acsl6 (acyl-CoA synthetase long-chain family member 6)
- Cav2 (caveolin 2)
- Eef1d (eukaryotic translation elongation factor 1 delta)
- Gabpb2 (GA repeat binding protein, beta 2)
- Gins1 (GINS complex subunit 1)
- Ifitm2 (interferon induced transmembrane protein 2)
- Kmt2b (lysine (K)-specific methyltransferase 2B)
- LTO1 (ABCE maturation factor)
- Ncor2 (nuclear receptor co-repressor 2)
- Senp2 (SUMO/sentrin specific peptidase 2)
- Spa17 (sperm autoantigenic protein 17)
- Thrap3 (thyroid hormone receptor associated protein 3)
- Tor3a (torsin family 3, member A)

Set: Down-regulated Soluble Proteins In Cerebral Cortex Of 5 Wk R6/2 Mice PXD004973
